Screen: Cell-essential genes in COLO 800
Species: Homo sapiens
Database: BioGRID ORCS
Description: To identify gene hits at an FDR < 0.05, ORCS estimated FDRs for the CERES Avana dataset using customized gold-standard positive and negative sets of genes. The custom positive set included genes essential in at least 90% of cell lines in both the CERES Avana dataset (PMID:29083409) and the 10 lines included in Bertomeu et al. (PMID:29038160). The custom negative set included genes essential in zero cell lines from one of the two datasets and in <=10% of the other dataset.
Cells: COLO 800 (Melanoma Cell Line)
Setup: Timecourse, 21 Days
Phenotype: cell proliferation
Library: Avana (CRISPRn, knockout, Cas9)
Format: Pool, negative selection
Genes scored: 17670
Analysis: CERES
Hit criterion: Score.2 (FDR) < 0.05
Study: Meyers RM (2017), PMID 29083409

Hits (1959):
SS18L2, RAN, TBC1D3C, BUB3, RPL12, DPAGT1, POLR2L, EEF2, SRSF2, MYC, PSMB6, PSMB3, PSMA3, RPL4, RPS20, SNRNP200, RPL37, H3C15, AIRIM, PSMD14, HNRNPK, WDR82, KPNB1, SNRPD1, CHAF1B,
SARS1, CDC45, NIP7, CDK7, FARSB, VPS25, THAP1, MED30, CDCA8, SNRPF, LONP1, RPL23, UTP4, NEDD1, POLR2J, DDB1, RRM2, YRDC, FAU, POLR1C, SF3B5, RNPC3, DDX49, NCAPG, SAE1,
RACK1, PSMD7, PSMA6, RPL32, RUVBL1, POLR3K, POLR2I, CDC123, TXNL4A, ESPL1, YARS2, ZMAT2, ETF1, ATP6V0C, LUC7L3, RPS13, GEMIN5, KIF11, SNRPB, PPWD1, RPL9, CDC16, TIMELESS, RPS11, TBC1D3H,
CDK1, POLR3A, RFC2, CPSF4, ORC6, SRSF7, SOD1, MASTL, RPP21, RPS29, DAD1, TCP1, CDC5L, PRELID1, ATP6V1B2, SBDS, LSM2, EIF2S1, LRR1, RBM22, TRMT112, SUPT6H, TUBB, EIF3G, SNRNP25,
AARS1, CCND1, PCNA, DBR1, SF3A2, CIAO3, PHF5A, PFDN2, HSPE1, EIF5, RPS6, RPLP0, ANKLE2, CDAN1, SYS1, RPS19, WDR18, POLE2, XRCC6, SNRPD2, HAUS1, WEE1, KIF18A, PWP2, RUVBL2,
XPO1, NCBP2, NUP43, SRSF3, TAF1C, NFS1, SMU1, RFC3, PSMA5, GINS2, PAFAH1B1, PRPF31, TAF6, SMC2, HSPA5, CCNA2, PRPF8, RBM8A, ALG2, RPP40, NACA, LTO1, PELP1, CHD4, MED11,
UTP15, PMPCB, COPB1, GSPT1, ARMC7, RPL18, MMS22L, CDC27, DHX33, FBL, SPC24, POLR2B, RMP64, RACGAP1, SRBD1, RPS8, RRM1, RPS15A, PRMT5, ANAPC4, VCP, COPG1, COPA, KARS1, SNRPE,
KANSL3, ELOB, RSL24D1, RPL11, DONSON, OSGEP, POLR2E, RPL10A, PSMG4, DHX37, FCF1, SF1, ATP6V1G1, COPS6, CSNK2B, AFG2B, POP5, PCBP2, TAMM41, POLR2D, RNMT, PSMD1, EIF2B3, RNGTT, POLR2C,
MCM5, DNAJC9, BRF2, WBP11, TRRAP, TINF2, CCT4, EMC3, CCT3, DNAJC17, NUDT21, UTP20, CHMP5, SFPQ, CDC23, PRPF19, SLC39A7, PGD, RPL24, WDR77, HNRNPH1, PSMA7, PRPF38B, TSR1, NUP93,
DTL, RPS9, ANAPC11, DYNLRB1, PCBP1, GUK1, TOP2A, WDR43, WDR74, EXOSC6, MED8, SRP14, POLR2A, RPS16, RPL7, PUF60, SNAPC1, SF3B4, XAB2, PSMB4, DTYMK, NUP62, PRPF6, SDE2, EXOSC8,
ELP5, TUBGCP2, KTI12, GAPDH, SCAP, TAF8, ACTL6A, ATP6V0B, MAK16, SAP18, CFAP298, ADSL, RPA2, CDC7, RPL8, CNOT3, ALDOA, RPL27, SF3A1, DYNC1I2, CINP, ATP2A2, POLR3H, DUT, DDX55,
MSTO1, NSF, SNAPC3, MIS18A, DDX56, RPL6, SOX10, NOP9, RBBP8, PSMD4, SEPHS2, CCNH, DHPS, PSMC3, SNAPC5, SBNO1, CHEK1, TBCB, WDR75, PTPN23, HSPA9, GPN2, ATP1A1, CHMP4B, RCC1,
YARS1, CHMP2A, CDC20, BUD31, SNRPA1, MTBP, UBR4, CHMP6, INTS3, ATP6V1F, RPS3, RPAIN, RRS1, DNM2, EIF4A1, ZPR1, POP7, RPL19, DDX23, RPA1, PSMB5, MDN1, TRNT1, CLTC, FEN1,
MTREX, RPL17, RPS5, PLK1, NELFB, SAP30BP, POLE, LETM1, EP400, NIFK, HARS1, UBE2M, GINS1, SNAPC2, YJU2, RABGGTA, AURKB, WDR5, BUB1B, ERH, TIMM13, TUT1, NUP205, ATP6V1A, EXOSC4,
MLST8, CIAO2B, BRF1, VARS1, ELP3, YKT6, HNRNPC, RPL3, ACTR2, RPL13, CDC37, ROMO1, NOP16, PDRG1, U2AF2, GINS3, PSMA1, MVK, POLD3, TXN, NOP2, UBTF, KRR1, URI1, CLNS1A,
SLC7A6OS, PPP1R12A, NOP14, VHL, ELL, UBL5, TARS1, NHLRC2, NOC4L, TOMM40, NDC80, RPL14, PSMD3, CPSF1, DDX10, PPP6C, PDCD2, TTI1, RAD9A, CSTF1, FERMT2, CHERP, NEDD8, RAE1, TKT,
INTS6, IPO7, LYRM4, SMG1, RPS3A, DPH3, WDR12, CRCP, NOC3L, SENP6, DNAAF10, IARS1, EIF2B2, DHX15, UBE2N, NUS1, ZBTB11, AK6, TOMM22, RPS24, POC1A, GTPBP4, DYNC1H1, HSPD1, VMA22,
MARS2, NOL6, PMF1, GET3, HAUS5, EXOSC10, BMS1, RPS14, PSMC6, SSU72, COA7, CTU2, RNPS1, CARS1, RPL26, PSMC5, ARIH1, FXN, KCMF1, INTS9, DHDDS, URB1, PFDN1, NOL10, NAE1,
CHAF1A, TIMM10, BIRC5, CRKL, COG3, NMT1, DDX47, WNK1, SNRNP27, PDCD11, IMP3, RRP12, SUPT5H, H2BC11, THOC3, NOP58, BUD23, GPN1, COX17, RPLP2, EIF3CL, ARL2, MMS19, RPS15, GPN3,
MCM7, INTS7, PSMD6, LSM3, COPS5, TRAPPC8, CPSF2, ECD, ELP6, RPL18A, CDC42, USP5, EIF3E, THOC7, RPL35, INTS5, GFER, KIN, RPS28, VPS13D, NCAPG2, BOP1, SPCS3, SEC13, EGLN1,
SETD1A, HYOU1, PRPF38A, XRN2, RBM17, HNRNPM, MVD, PRMT1, MARS1, RBM25, POLR2K, SNRPC, THOC1, CENPW, TMED7, HNRNPU, HDAC3, EIF3B, ARF4, TBL3, TERF2, SF3B1, BRIX1, ILF3, DDX41,
MRPL4, MNAT1, FMC1-LUC7L2, FDXR, SLU7, NUP107, MED6, PPP4C, RRN3, RAD21, RPL36, CTCF, DDX54, SUPV3L1, CDK9, MED1, POLR2G, SF3B3, EIF3M, MIS18BP1, ALG1, MST1, INTS11, UBE2D3, ALG11,
CHORDC1, KAT8, QARS1, SPOUT1, PPP1R2, PAK1IP1, PI4KA, FIP1L1, CIAO1, EIF3A, ZNHIT2, NCAPD3, RPL7A, NOP10, NSMCE3, EIF3D, EEF1G, GTF2B, PRIM1, PPP2R1A, MRPS21, ZNF207, CSE1L, EIF3F, NMNAT1,
COPE, PRPF3, DHX8, CDC6, ISCU, GGTLC2, ST20-MTHFS, NMD3, PMPCA, POLR1F, LSM7, AHCY, NOL8, RNF4, NLE1, ZMAT5, RPE, CDT1, RABGGTB, GARS1, GGPS1, USP36, POLR1A, WDHD1, BARD1,
RPS27A, MCM2, HIRA, RFC5, MRPS23, PSMA2, SEPSECS, CIAPIN1, WDR55, DDX51, MTOR, SRD5A3, MRPL39, CYC1, POLD1, CTDP1, HEMK2, TXNRD1, RPS2, KIF23, RIOK2, RBM19, COPB2, ECT2, UBC,
TBCC, PAXBP1, RPL5, GTF3A, TBCA, CUL2, CKAP5, MRPL57, ESF1, HAUS3, CCDC86, HINFP, ELP1, MFAP1, EEF2KMT, RPL27A, CCT2, GPS1, TONSL, RBBP5, PLA2G10, RPL31, CDC73, C19orf53, ILF2,
ANAPC2, VIRMA, MED22, U2AF1, XRCC3, WDR7, RFT1, NCBP1, SNRNP70, UBA2, RPS12, MRPL33, NUP133, AP2S1, INTS4, BRD4, MRPL21, FNTB, NUTF2, PAM16, PRC1, ANAPC5, POLR3B, GTF3C6, MRGBP,
HARS2, RPL15, SYMPK, PSTK, PKM, EIF3I, TAF5, PCF11, PSMC2, SNU13, HEATR1, EIF6, RPL38, SHQ1, RPSA, SMN2, SNW1, SASS6, UBE2I, SRP54, RAD51D, TNPO3, PHB1, SOD2, RGPD6,
CNIH4, PPAT, WARS1, BYSL, USPL1, URM1, SRSF11, DOLK, NELFA, RBM14, SON, CTNNBL1, SNRPD3, CENPK, PABPN1, INTS1, LSM8, NAPA, AFG2A, UFD1, MCM4, RSL1D1, NOB1, PSMG1, PPP2CA,
KDM8, SMARCB1, PPP1R8, HMGCR, CCDC59, PPAN, PYROXD1, PELO, RBM48, SSRP1, DDX42, CENATAC, DDX27, RBM39, SPC25, RPL23A, SNRPG, EMC1, SEC61A1, NSMCE1, MED9, TRIAP1, SF3A3, DET1, RPS25,
TRAPPC1, ACTR6, DDX11, NRF1, AHCTF1, RIOK1, TMED2, NARS1, DMAP1, EXOSC3, NRDE2, AKIRIN2, NAA15, ACTR1A, GEMIN6, IK, SUGP1, IPO13, AFG3L2, CDC40, SRRT, ERCC2, CDK6, MAT2A, LRPPRC,
GJA3, PPP1R15B, RBAK-RBAKDN, TIMM44, RPL7L1, GLRX5, DENR, SMC4, PPA1, CAPZB, PABPC1, COPS4, IPO11, TANGO6, ENO1, GMPS, DOHH, RPAP1, TSEN54, PSMD13, HAUS4, PPP1R10, PPIH, CCAR1, UFM1,
SRFBP1, SMNDC1, GET1, DHFR, NUF2, NAPG, NUP214, NR2C2AP, IMP4, PFDN6, GTF2A2, ACTR8, PPP1R7, XPO5, SLC7A5, CSTF3, TOP3A, PPCDC, GRPEL1, CHCHD4, TPR, ARCN1, EIF1AD, RPIA, IARS2,
EPRS1, YPEL5, MCM3AP, EXOSC2, SDHD, DNAJC11, PGS1, RMI1, MTPAP, UBE2S, FAF2, DCTN5, PWP1, SEC63, SUMO2, TTC4, SRP72, METTL3, PSMA4, PGAM1, ZNF830, OIP5, COASY, THAP11, METTL1,
GNL2, UMPS, MRPL38, BANP, TPI1, FBXO5, TMA16, MEPCE, C19orf25, UPF2, POLR1E, TRAPPC3, TARS2, NXF1, TSC22D2, TPT1, CAD, TEDC2, CENPN, ZNF574, KRABD5, ISCA2, PSMD12, MRPS12, GRWD1,
PTPMT1, KRI1, DARS1, MRPS34, SEM1, VPS28, STRAP, BANF1, CRNKL1, NAA25, UQCRFS1, EFTUD2, MRPL43, DERL2, DCTN6, SNAPC4, ANAPC13, SF3B2, SRSF1, IPPK, MED17, PHAX, DDX18, TSLIG3B, GPI,
CDIPT, YJU2B, SMC3, PSMG3, PDAP1, GLE1, STX18, TRAPPC4, UBA3, MED26, NUP85, SURF6, NUBP2, KANSL2, ABCF1, VPS33A, MCM3, ELP2, RPS17, YBX1, GART, MRPL27, EEF1A1, UPF1, RRP15,
AP2M1, UTP3, PDS5A, MRPL41, CWF19L2, TTI2, PTPA, MIPEP, NUP88, GTF2E1, MYBBP1A, PNKP, PRPF4, POLR3D, NOPCHAP1, NAT10, UBA5, LTV1, SMG6, ANKRD20A2P, TUBA1B, YY1, DHODH, MRPL53, CAMLG,
CMTR1, RPN1, GINS4, NUP54, PPP1CB, RPP14, NBAS, IFITM3, NUBP1, MCMBP, CMPK1, UTP23, RBBP4, CENPP, SRCAP, RBM28, NFYB, MRPL15, SYF2, FOXD4, TTC27, CWC22, PPA2, RBBP6, SMC5,
TELO2, RPAP3, METTL16, FPGS, ARGLU1, MRPL49, WDR3, NVL, KRTAP5-7, SRP19, SUPT16H, NCAPD2, NSA2, EBNA1BP2, CTPS1, PLK4, KRTAP4-2, SGO1, RBM42, MAD2L2, GTF2H2C, ATP6V1E1, GNPNAT1, POLR2F, BORA,
KAT5, TAF10, CENPT, SEH1L, FAM86B1, UBE2L3, DNAJC13, ZNHIT3, SART1, RPS27, ABCE1, DCLRE1B, ZCRB1, MRPL10, SDHC, MRPL50, YTHDF2, NXT1, RPA3, RTCB, COPZ1, SMARCE1, CDCA5, EIF4E, PPP1R11,
VARS2, VMP1, NUDT4, DDX21, POT1, EWSR1, GPX4, EXOSC1, GTF2H4, GBF1, MRPS22, CPSF6, CDK2, TUBG1, JMJD6, COX7C, EIF2B1, RPL37A, KCTD10, VPS41, TBCD, NOL9, SCFD1, COPS3, MRPS6,
DDOST, POLR1H, HYPK, COX11, CHCHD2, CEP43, RPN2, TMEM258, DNAJC8, MRPS16, TEX10, TUBGCP4, SPCS2, NPIPA1, KDM2A, SACM1L, HSPA14, NDC1, ATIC, TOMM20, MED7, TARDBP, HNRNPA2B1, FZR1, CLP1,
NOL7, SGF29, CENPA, MRPL14, NAA50, NDOR1, BRAF, METTL14, LRRC37A3, PDCD5, PDCL, BDP1, VPS51, PES1, EPC2, GMPPB, SRSF10, H2AZ1, GNB1L, TICRR, PFDN5, HJURP, SART3, TLN1, CEBPZ,
ZFC3H1, ZNF236, GEMIN4, ATR, DDX6, NFYC, POLR3F, TYMS, MRPL34, ELAC2, GSTT2B, FARS2, LSG1, HMGCS1, EIF5A, RMND5A, TRMT5, AQP7, PTK2, MAPK1, SNRNP40, TNNT2, WDR25, YEATS4, BRD8,
PSMD2, ZBTB17, ACIN1, TIMM29, ATL2, INTS12, RPF1, ACTR10, MRPS35, INCENP, MED18, DNAJA3, NPLOC4, PMVK, ATP5F1C, SRRM1, SARS2, H3C13, EARS2, POLR2H, USP7, SEC16A, MRPS14, GTF2A1, CARM1,
MRTO4, RARS2, SNIP1, RICTOR, UQCRC2, CHMP7, THG1L, RANGAP1, PLRG1, CCT6A, RAD51C, EIF2B4, EIF4A3, PSMD11, ISY1, SCAF4, H2BC4, RPS18, TRAIP, PSMC1, BCAR1, MOCS3, DHX36, WDR83OS, RPL34,
RNF168, BAP1, POLG2, PPIL4, LARS2, NOTCH2NLA, PGP, AHCYL1, UFL1, PKMYT1, MRPL12, NUP98, RPLP1, WDR24, ESS2, USP14, CFDP1, TICAM2, EMC2, YEATS2, ALG14, RHOQ, PFN1, DDX1, NAF1,
TIMCC, NSMCE2, COG2, GOSR2, TFAM, ZNF492, IMPDH2, CCT5, TFRC, HSP90B1, POLR3E, CCT8, EIF4B, ZNG1E, H2AC18, NRBP1, EXOSC7, NCAPH2, TERF1, TUBA1C, GTF2F2, PRRC2A, CNOT1, MRPS9, POLD2,
POLR1G, CLSPN, HSD17B12, VPS45, CHTF8, NAMPT, ELOA, POLR1B, PIK3C3, AURKA, H2AC4, LARS1, TSEN2, NOP56, ZC3H18, AARS2, GFPT1, CCDC174, DCTN2, PREB, RPL41, EXOSC5, MPHOSPH10, CHCHD1, RNF20,
TEN1, FIS1, CDK11A, PSMD8, ZNG1B, RRP1, VMA12, PPIA, GAR1, CUL1, FARSA, DDX24, THOC5, C9orf78, FAM25G, AAMP, SRF, ATRIP, TRPM7, NUP153, ANAPC1, RBM15, PIK3R4, COG4, TFAP2C,
RPL13A, PPP4R2, PHB2, MRPS11, MRPL16, MAU2, UXS1, MRPL32, HMGB1, ACLY, TOP1, EMC4, RNF40, NBPF3, ORC3, THAP12, TPX2, DR1, USP8, SFSWAP, NHP2, IPO9, RNASEH2A, RPS23, 729574,
COX5B, SEC61B, RPP25L, ATP5F1B, PSMG2, UBE2G2, RPL36AL, RPL28, PPME1, SLC39A1, PRELID3B, SUPT4H1, LCE1C, MBTPS1, DLG1, ZNHIT6, GLRX3, RCC1L, PAICS, PNPT1, CACTIN, ALG12, H2AC13, SNUPN, NPIPB5,
E2F6, RAD17, XRCC1, ANKRD49, KCNK12, RPP30, TUBB8, ESRRA, SEC62, RRP9, ARPC4, CASC3, SERBP1, ANAPC15, SOX9, FDPS, RAC1, NPAT, MRPL20, PSMB2, EIF3H, ATP5MF, RTTN, ESCO2, KATNB1,
ZBTB7A, JAZF1, H2AC20, VCPIP1, PRPF40A, MAGOH, TIPRL, FIGNL1, TAPT1, SKP1, HMGA1, H2BC13, RRP7A, ABHD11, TAF2, EIF1, GFM1, ABT1, TUBGCP3, CPSF3, GTF3C2, PPP6R3, ZNF407, LSM4, USP10,
TAF1B, DICER1, SLC38A2, LSM6, HSPE1-MOB4, SLC4A7, ABCG1, BRCA1, BCS1L, PCID2, TSG101, LRRC37B, BCLAF1, GTF2E2, DPH6, UBAP1, MED10, TADA3, DAXX, APC, TTK, PAF1, CNN2, NUP50, TRA2B,
OLFML3, TNS3, MRPL45, DHX9, ICE2, AGAP6, DPM2, OR4F4, BUD13, NUP35, TUBGCP5, UQCRH, CHMP1A, TRAPPC11, RAD51, POTEG, PET117, CENPH, CEP131, SDHA, COX5A, VEZT, HSCB, MECR, PPIL2,
ATF4, AAAS, DCTN3, SLC25A3, SUGT1, POU5F1B, EXOC3, MRPL28, TXNL1, SUDS3, GNL3, KIF22, MED21, RPS7, SRRM2, LENG8, ELOA3BP, LARP1, CENPE, GTF2H3, BRD2, RINT1, PGLS, PSMB7, ALYREF,
INO80, COQ5, ACTR5, FOXD4L6, MRPS5, XPOT, PTBP1, H2AC14, WDR46, TAF7, GTF2H1, COG8, PPARGC1B, CHLSN, AQR, CD2BP2, KLC2, DIMT1, ITGA4, NCKAP1, PRKRA, TGS1, PSME1, ARMC5, EDC4,
HAUS6, UCHL5, SNRNP35, MTMR6, TTC1, MRPL13, STIL, PDXK, PRORP, POLR3C, TSPYL5, TOPBP1, MCM6, AHR, SETD2, PPP2R3C, MRPS27, DSCC1, ILK, CCNB1, UNC50, CHD1, TTF2, RPF2, CFLAR,
UTP25, CCNK, POLA2, SUCO, MED28, ZEB2, OSTC, BCL2L1, CDK4, ARFRP1, MSRB1, ZNG1C, PPIE, EFL1, TP53RK, RTRAF, MRPS28, LURAP1, MRPL18, MRPS18B, GYS1, CXXC1, DNM1L, WDR73, SGCE,
WDR4, NOMO3, SRPRA, RPRD1B, ARF1, SUCLG1, NCAPH, MRPS24, ADSS2, SDHAF2, OPA1, SKA3, EXOC5, SSB, INTS8, SMG5, IFITM2, SNF8, DNAJB6, PPP1CA, SP2, COQ2, TAF5L, ARNT, MRPL17,
HAUS8, SAP130, SINHCAF, NFATC2IP, SPTSSA, DDX46, EMC7, PALB2, TSFM, MRPS7, PARS2, PYM1, MED4, LPAR2, ING3, METAP2, EP300, SLC3A2, COA6, CHMP3, MRPS25, MT2A, MED19, SHMT2, PPM1G,
ABHD17A, GIGYF1, STX5, RPUSD4, RSRC2, MAPK3, ZWINT, ATP5F1D, C3orf38, NDUFA6, RPS19BP1, TFPT, SEC61G, WDR26, ARPC3, C1orf74, COPS8, GCSH, TMEM165, HUS1, VRK1, ERAL1, ZNF816-ZNF321P, NUDC, NOL12,
REV3L, BPTF, XRCC5, RANBP3, CYB5R4, ISG20L2, TFIP11, CTU1, FNTA, KRTAP9-4, RBM4, NOM1, PUM1, LINC03124, SDAD1, NUP155, CSNK1A1, ARMC6, CNOT9, MRM2, DDX39B, RANBP2, GCN1, ATP5ME, EXOC4,
STON1-GTF2A1L, MRPS2, NDUFAF8, COX6C, MRPL55, MYBL2, TYW1B, LSM5, UBR5, TUBE1, POLE3, TOE1, STRIP1, SIN3A, UBA52, GOLGA8K, POLRMT, SYNCRIP, RTEL1, GABPB1, SKIC8, POP4, MRPL40, INS, XRN1,
PLAA, TWNK, RNF8, NUMA1, HGS, PHF23, UQCRB, MAFF, ATP6V1D, RPP38, ZNF676, FANCM, NDUFS3, H3-3A, DDX19A, ITPK1, ZC3H10, GATAD2A, AASDHPPT, H2BC14, RNASEH2C, HSD11B1L, UTP11, TUBGCP6, NFRKB,
SLC25A10, DDX59, SPDYE1, MRPL19, CDC26, CGB5, MAX, GUCA2A, WDR1, KIF20A, GGT1, DPH2, PNO1, TRAPPC5, SRP9, DLD, EPOP, NELFCD, VPS18, FDX1, LCMT1, YWHAZ, OXSM, NUCB1, WDR54,
COX4I1, NDUFAF3, MED29, ANKRD52, HSP90AB1, TFDP1, SPRR2G, MKRN1, MTRNR2L8, EIF2S2, HECTD1, LINC02875, SLC2A1, RCL1, GALP, LIN52, PSMB1, CNOT2, PDPK1, TPRKB, ZC3H8, AGAP2, U2SURP, CCNL1, PHF12,
GNG13, SPAG4, NDUFS2, NKAPD1, JUN, LAMTOR3, DDX20, MON2, CADM4, TRIM28, COX20, BCAN, NPEPPS, RPAP2, BORCS8, MTG2, RSAD1, SMC6, VPS35, GTF3C1, MFN2, CBLN1, FCGR1BP, PDCD6IP, STRN,
ZNF468, YAE1, BTBD17, LENG1, SH3GL1, ATP5F1E, HOXC10, CCNC, MRPS31, MIB1, CYP4F11, SLC35B1, DPY19L2, SPDL1, PCM1, MRPL35, PSMC4, RHOA, BAMBI, PMM2, OGDH, EPN3, KXD1, UTP18, SMTN,
FGF10, INPP4A, METTL23, TCOF1, GTF3C4, EXOC1, CCSAP, CTDNEP1, RPUSD3, PIAS1, INTS15, COX18, MRPS10, SIVA1, EMC6, RUMY2, NUCLEOLIN, MTERF3, KPNA6, PRAMEF6, DPPA5, PRKRIP1, MAP2K1, HSF1, ZMYND8,
CYCS, SMARCA4, ZNF24, OR2T33, CDPF1, TIMM22, POP1, H2AC6, OTOP1, MTHFD2, GTF3C5, VPS29, AURKAIP1, OR11H1, MRPS30, MSL1, ZNF217, LSM11, GNG3, FBXW11, CELF1, INTS13, DAZAP1, HEATR3, RPL29,
ADAT3, SUZ12, TADA1, PEA15, RBM34, PRCC, ZNF559, SEPHS1, MED25, RBSN, MZT1, OR7D4, SCRT1, RPL17-C18orf32, MATR3, DUSP4, OSBP, CARS2, STAT5A, GATAD2B, TREML2, MRPL23, RFC4, NDUFAB1, KIF14,
FTSJ3, DNMT1, FOXD3, PTP4A2, E4F1, TEPSIN, TIMM23, CTXN1, HOXA11, WTAP, SDHB, TENT4B, MTERF4, ASB4, CLCC1, SOCS3, LAMTOR2, NOLC1, NAA20, ITGB7, TMX2, PFAS, FAAP20, RNH1, CEP192,
MICOS10, QRSL1, RPS21, GTF3C3, DRG1, DHX16, EXOSC9, NUP160, MRPL9, CHCHD3, ALG1L1P, BTF3L4, SREK1, COX15, PPRC1, GPAT2, EEF1E1, COG1, RBMXL1, CDKN1B, RTKN, SMARCA5, GTF2H5, NPIPA5, ZNF687,
GEMIN7, NISCH, PAQR6, FAM133B, ZSCAN20, TIMM8B, COQ4, NEMF, CSNK2A3, DIS3, NBPF11, LRRC10B, ATP6V1C1, BRAT1, DLG5, NOS1AP, ANKRD36, PGM3, CHKA, VPS72, NPIPB6, FANCF, DACT3, PSAT1, WWTR1,
MIDN, DBF4, HNRNPL, MINDY1, SLC25A22, SLF1, MED15, CCP110, HSPA13, RAC3, CAST, GPR61, H4C15, TIPIN, VPS37A, SLC25A18, CTBP2, NDUFS5, ZRANB2, CDKL2, CYP2A13, ERCC3, EIF4G2, PTCD1, RHBDF1,
TEDC1, PGBDF, EAF1, MRPL24, SCN1B, SYT15, PITRM1, ESPN, GET4
